Organism: Homo sapiens
Source: Enrichr library LINCS L1000 Chem Pert
Set type: genes differentially expressed after treatment with a drug or compound
Resource: https://clue.io/

Up-regulated or higher (19):
- GABRR2 (gamma-aminobutyric acid type A receptor subunit rho2)
- PLS1 (plastin 1)
- KYAT3 (kynurenine aminotransferase 3)
- AAGAB (alpha and gamma adaptin binding protein)
- ARHGEF7 (Rho guanine nucleotide exchange factor 7)
- DNAH3 (dynein axonemal heavy chain 3)
- CASP6 (caspase 6)
- COL19A1 (collagen type XIX alpha 1 chain)
- GPATCH8 (G-patch domain containing 8)
- ATXN7L1 (ataxin 7 like 1)
- SNHG20 (small nucleolar RNA host gene 20)
- AKT1 (AKT serine/threonine kinase 1)
- GREM2 (gremlin 2, DAN family BMP antagonist)
- ABCA6 (ATP binding cassette subfamily A member 6)
- IKBKB (inhibitor of nuclear factor kappa B kinase subunit beta)
- ADGRB3 (adhesion G protein-coupled receptor B3)
- GINS3 (GINS complex subunit 3)
- CALM1 (calmodulin 1)
- CDKN2D (cyclin dependent kinase inhibitor 2D)

Down-regulated or lower (41):
- IL1R1 (interleukin 1 receptor type 1)
- KRT19P2 (keratin 19 pseudogene 2)
- PPP4C (protein phosphatase 4 catalytic subunit)
- MTHFD2 (methylenetetrahydrofolate dehydrogenase (NADP+ dependent) 2, methenyltetrahydrofolate cyclohydrolase)
- ALOX5AP (arachidonate 5-lipoxygenase activating protein)
- INPP5D (inositol polyphosphate-5-phosphatase D)
- GNPAT (glyceronephosphate O-acyltransferase)
- TBC1D1 (TBC1 domain family member 1)
- IKBKE (inhibitor of nuclear factor kappa B kinase subunit epsilon)
- ATF1 (activating transcription factor 1)
- CUL9 (cullin 9)
- TGFBR2 (transforming growth factor beta receptor 2)
- VEGFA (vascular endothelial growth factor A)
- SYT11 (synaptotagmin 11)
- PRDM5 (PR/SET domain 5)
- ID4 (inhibitor of DNA binding 4)
- FRMPD4 (FERM and PDZ domain containing 4)
- CALU (calumenin)
- CRTAP (cartilage associated protein)
- BNIP3 (BCL2 interacting protein 3)
- IKBKB (inhibitor of nuclear factor kappa B kinase subunit beta)
- B4GALT7 (beta-1,4-galactosyltransferase 7)
- NTRK2 (neurotrophic receptor tyrosine kinase 2)
- NPAS2 (neuronal PAS domain protein 2)
- IFNGR1 (interferon gamma receptor 1)
- LPCAT4 (lysophosphatidylcholine acyltransferase 4)
- KIAA0509
- EYA2 (EYA transcriptional coactivator and phosphatase 2)
- TAX1BP1 (Tax1 binding protein 1)
- HSPG2 (heparan sulfate proteoglycan 2)
- TCFL5 (transcription factor like 5)
- DLEC1 (DLEC1 cilia and flagella associated protein)
- TAF6 (TATA-box binding protein associated factor 6)
- ACLY (ATP citrate lyase)
- ARHGEF18 (Rho/Rac guanine nucleotide exchange factor 18)
- IMPDH1 (inosine monophosphate dehydrogenase 1)
- CDT1 (chromatin licensing and DNA replication factor 1)
- NPHS1 (NPHS1 adhesion molecule, nephrin)
- WFDC8 (WAP four-disulfide core domain 8)
- MRM1 (mitochondrial rRNA methyltransferase 1)
- BMP3 (bone morphogenetic protein 3)

Gene set: CPC013 VCAP 24H-BRD-A10523515-10.0
